# Thymus Generates Γδ Lin28B-Dependent GSE128163 7

Organism: Homo sapiens
Source: Enrichr library RNAseq Automatic GEO Signatures Human
Set type: genes differentially expressed between conditions of a GEO RNA-seq study

Up-regulated or higher (250):
ACP1, ADORA2A, AIF1, ANKRD36BP1, APRT, ARFGAP3, ARHGAP29, ATP5IF1, ATP5MJ, B2M, BEX4, BUD31, C10orf88, C11orf98, C12orf57, CALM1, CASP3, CBS, CCDC167, CCDC59, CCL3, CCL4, CCL5, CCR1, CCR5,
CCR7, CCR9, CD160, CD247, CD248, CD3D, CD3G, CD52, CD53, CD8A, CIRBP, CISD2, CKLF, CLDND1, CLEC4A, CLIC3, CMTM3, CMTM6, CNN2, COPS9, COQ10B, CORO1A, COTL1, COX16, COX17,
COX5A, COX5B, COX6C, COX7A2, COX7B, COX7C, COXFA4, CREM, CSTB, CUTA, CX3CR1, CXCR3, CYRIB, DCHS1, DDA1, DDX3Y, DOK2, EIF1AY, EMP3, ENPEP, ENPP4, EOMES, ERO1A, FAM3C, FAU,
FCGR3A, FLRT3, GET1, GIMAP2, GIMAP4, GIMAP5, GIMAP7, GLRX5, GMFG, GPR15, GPR171, GPR183, GPR65, GSR, GSTO1, GUK1, GZMA, GZMB, GZMK, GZMM, H2AC11, H2AC12, H2AC20, H2BC11, H2BC12L,
H2BC14, H2BC3, H2BC4, H2BC8, H3C3, H3C6, H4C15, H4C3, H4C4, H4C6, HCST, HIGD1A, HKDC1, HSDL2, HVCN1, ICAM3, ID3, IFNG, IGF2BP1, IL2RG, IRF4, ITM2A, ITM2B, KLF3, KLRC4-KLRK1,
LAPTM5, LAX1, LBH, LEPROTL1, LIMS1, LIN28B, LITAF, LTA, LZTS1, MICB, MIEN1, MLST8, MOB4, MRPL37, MRPS18A, MT1X, MYL12B, NDUFB11, NDUFB3, NEDD8, NKG7, NRARP, NRBF2, NSA2, OSTF1,
P2RY10, PACSIN1, PARK7, PBDC1, PDLIM5, PECR, PEMT, PFDN2, PLAC8, PLEK, PMF1-BGLAP, PPP1R2, PRELID3B, PRF1, PSMC2, PTPRC, PYHIN1, RAB8B, RAMAC, RAP1A, RASSF3, RBM3, RBM38, RDH11, REEP5,
RHBDD2, RIPK2, ROMO1, RPL13P12, RPL17, RPL21, RPL23, RPL31, RPL32, RPL36AL, RPL38, RPL39, RPL41, RPL9, RPS13, RPS15A, RPS18, RPS20, RPS23, RPS26, RPS27, RPS28, RPS4Y1, RTCA, SEC11C,
SEC61G, SELENOF, SERPINB9, SGK1, SKIL, SLAMF6, SLAMF7, SLC41A3, SLC43A1, SLC4A10, SLIRP, SMIM26, SMN1, SNRPB2, SNRPG, SNX10, SPCS1, SPTSSB, SSR4, STK26, SYF2, TIMM10, TMEM107, TMEM109, TMEM14B,
TMEM156, TMEM179B, TMEM256, TMEM258, TMEM69, TMEM9B, TMIGD2, TMSB4Y, TPI1, TRBC2, TRDV2, TRDV3, TRGC1, TRGV10, TWF2, TXLNGY, UBA52, UBE2V1, UTY, UXT, XBP1, XCL1, XCL2, ZBTB16, ZFY

Down-regulated or lower (250):
AACS, ABCA9, ABCC5, AC004057.1, AC008072.1, AC009060.1, AC068533.7, AC092881.1, AC159540.14, AC233755.1, ACACB, ADAMTS1, ADAMTS17, AHSA2P, AKAP6, AL023806.1, AL513412.1, ALAD, ALOX12P2, ALPK1, ANKRD33B, ANKRD36, ANKRD36C, APBB3, ARHGAP24,
ATP6AP1L, BAHCC1, BBS9, BCAS3, BCL2L14, BLTP1, BMP2K, BMS1P1, C2CD5, C4orf36, CARINH, CCDC141, CCDC144A, CCDC169, CCDC80, CDC42BPA, CDH2, CDK14, CFAP44, CHRDL1, CLIP2, CNN3, COL25A1, COL5A2, CPQ,
CRYBG3, CSF1, CTNND1, CYB5R5, DAPP1, DENND3, DISP3, DLC1, DMTF1, DNAH14, DNTT, DOCK5, DST, DYNC2H1, EBF1, EDA2R, EIF5AL1, ELFN2, EMCN, EML4, EML6, ERVW-1, ESYT3, EXOC6B, FAM186B,
FAM241A, FBXO15, FER, FGD4, FGF13, FLACC1, FLG, FOXL2NB, FRK, FZD1, GAB1, GAPDHP42, GLI3, GNAI1, GOLGA2P5, GPR157, GTF2IP1, H2AC25, HERC2P3, HERC2P5, HERC2P8, HERC2P9, HLA-DQA1, HMBOX1, HNRNPA1P54,
HOXA10, HOXA6, HOXA9, HRH2, HTN1, IFI44L, IGHVIII-38-1, IGLL1, IGSF10, ILDR2, INTU, KANK1, KAT2B, KCNB1, KCNJ13, KCTD3, KIF1B, KIR3DX1, KLF15, LDC1P, LENG8, LIMS2, LINC01347, LRP11, LRRN1,
LRRN2, MANBA, MAP1B, MEGF6, MME, MORC4, MSRB3, MYLK3, MYO18A, NAPRT, NBEA, NBEAL1, NBPF12, NDST3, NEDD4, NEGR1, NF1, NINL, NIPAL2, NKTR, NPHP4, NPIPB4, NPIPB6, NSG1, NTRK3,
ODF2L, OGN, OPALIN, OPHN1, OR10R2, OSBPL5, PAK3, PARD3, PI4KAP2, PKD1P6, PLCB1, PLEKHD1, PLEKHG1, PLOD2, PLPP3, PLXND1, PPP1R12B, PRKCE, PRR4, PRSS23, PTPN14, PTPRD, RASEF, RBFOX2, RDH16,
RHPN1, RIC3, RP11-18B3.2, RP11-288H12.3, RP11-290L1.4, RP11-343B5.1, RP11-475E11.2, RP11-47I22.4, RP11-484L7.2, RP11-551L14.4, RP11-552F3.12, RP11-641D5.1, RP4-569D19.5, RPL7AP11, RPS6KA5, RTL5, RUFY3, SBF2, SCN2A, SCN9A, SEC14L6, SEMA3A, SEMA6A, SETD7, SHISA9,
SHPRH, SLC15A2, SLC30A4, SLC4A4, SLC9A4, SMG1P3, SMG1P5, SPDYE10, SPP2, STXBP1, SULT1B1, SYCP3, TANC1, TASP1, TFEC, TIGD1, TLR2, TMEM182, TMEM236, TMEM45A, TNFRSF19, TRIM2, TRIM22, TSPO, TTC28,
TTN, UBXN10, UNC80, VCAN, VGLL3, VPS13B, VPS13C, WDR27, WNT2B, WTIP, ZBTB20, ZC3H11D, ZDHHC23, ZMAT1, ZNF117, ZNF253, ZNF37A, ZNF37BP, ZNF441, ZNF470, ZNF555, ZNF618, ZNF75D, ZNF839, ZSCAN30

Study: GSE128163
